# BRD-K36096526

Organism: Homo sapiens
Source: Harmonizome dataset LINCS L1000 CMAP Chemical Perturbation Consensus Signatures
Set type: small molecule perturbation
Association: gene-small molecule associations by differential expression of gene following small molecule perturbation
Measurement: gene expression by L1000 assay

Increased expression (207):
PTPRF TLR5 PLP2 SNX13 CD44 MAOA TMED10 CDK2 NAA11 BIRC3 SAP30 STX4 HOXB9 ARNT2 TLR2 EGLN3 IGFBP3 DOP1B CFAP44 GGA2 GLRX SIDT1 FCGR2B PRSS12 NDUFA6
KAT8 CD55 KIF13A FCGBP SUSD4 SYK HLA-DPA1 FRMD4A EMILIN2 LPXN NUCB2 NUP205 CTLA4 PFDN2 ATP10D PHKA1 HLA-DRB6 PEX11A PHEX CELSR1 CR2 FAT1 MYBPC1 ALCAM CALCOCO2
MARCO MBD4 SLC25A20 L3MBTL1 CEMIP ZNF83 IGFBP5 TSN FAM163A MYOC NAGA PPP1R3A PLEKHS1 EMP2 CD1B CD1A AMBN HLA-DQB2 SYBU JAKMIP2 MGST2 UFC1 UBQLN2 DOCK10 CIAO2B
PRPF39 TMCO1 AGFG2 PRR14 CALU CRKL CIAO3 ALDH5A1 CAMSAP2 CNTRL CDKL3 SORCS3 RANBP17 CLIC4 GAGE1 IL23A HLA-DMA KRT19 PRAMEF11 SLC5A7 EOLA2-DT PTGES3 ZNF177 CBFB SLC16A10
UBE2A VPS45 DOCK1 TAF12 CSF2RA STEAP3 VEGFA ATP2C2 UTP6 MAP3K7CL ITPR2 UBXN4 FIG4 PRELID3B LPP COMMD3 HLA-DMB MAS1 CD86 CD99 PON3 NPY6RP MYB EFNA4 SSR2
ADCY7 PGRMC1 SEC14L1P1 NETO2 RARRES1 UCK2 ANXA2P2 GOLGA5 BCL11A SMAD9 ZDHHC8BP SSPN ZNF614 CASQ1 CEP55 RGS10 RHOT1 PTPRR SYNGR2 HSBP1 ART3 DAP3 PROP1 BTNL2 GNPAT
CIITA GBE1 RNASE6 CNIH4 FNDC3B PPP1R2 TFCP2L1 SUN1 ACYP2 PSMB1 CLDN8 MRPL9 UBFD1 CST5 CDKN2C COPS4 RBX1 VLDLR UBR7 ATG10 POPDC3 CNGB3 FPGT RANBP2 STAB2
CWC25 SPATA6L NAIP SAR1B CA9 KIAA0753 PATJ FCGR2A CYP4B1 DLX4 GK3 PTPRJ MYH4 PHOX2B ME1 ZIM2 CREB3L2 POLR1C PLS3 NXPE4 SERP1 HNRNPC SCUBE3 ABCA12 FADS1
HAUS5 TFRC ATRN FKBP15 PSMB3 NUPR1 PLA2G3

Decreased expression (241):
OGDHL, PTH1R, APOM, MAEA, XPNPEP2, BHMT2, SH3GL2, SLC22A17, SOD3, CORO2B, DHRS1, PHB2, GAREM1, ATP5F1A, NRIP2, ITSN1, MSRA, TRMT61A, SLC13A1, PAH, TINAGL1, PGLYRP1, NKX2-8, STK11, NDUFV1,
SLC22A6, PTPRD, ABCB1, MIR124-1HG, ATF5, DMTN, CDH22, TNN, LMTK1, GIT1, OSGIN1, CNMD, GLYAT, ABCA2, ATP5F1D, SLC5A2, USP19, IFIT2, RPL37, IL18BP, B4GALT5, ITIH2, ABCC2, NR1I2, CCDC9,
KIFC3, EGLN2, NOP14, SLC66A2, PHLDB1, EVX1, PIP5K1C, GRK6, PENK, MATK, SLCO4C1, RHOB, ALAS2, USP2, MMP8, ADGRG3, HPD, ALDH8A1, CIC, ZNF423, OPA3, OASL, RBM19, ANXA3, AFF2,
LAMC2, DALRD3, GBX1, MATN3, PEX10, MLXIPL, CDO1, CAMP, CES1P1, MMP17, GLDC, ALDOB, GNB1, MCF2, BASP1, GRIK5, TLL2, SMG6, BIN1, AOC1, ADM2, CTIF, OXCT2, GLI1, IGF1,
IL22, MMP9, CIAPIN1, IP6K1, NYX, PIPOX, RHOD, MEOX1, CAVIN3, SHBG, IGHMBP2, KLF7, ZDHHC18, DAPK3, PLEKHA4, ALDH4A1, AURKAIP1, EFNB2, SHISAL1, RPS15, ALB, PRL, MSL1, CHD7, TUBA4A,
ORM1, CLDN16, FNDC4, RPS14, RPLP1, NPHS2, HAAO, VPREB1, BPI, TLE6, ECE2, UGT2A3, CDH15, TMPRSS15, C11orf24, THOP1, TNFRSF10C, PPIA, TGFB3, AHSG, ARG1, CEBPD, SYNE1, BCAT2, PLEKHG3,
EDIL3, VRK3, CERK, BRMS1, LSR, SKI, PPP2R1A, CEACAM8, ABHD14A, G6PC1, SALL1, HMCES, TMCC2, PDZD7, PROC, PTGDS, CXCL6, BOK, SLC4A1, APOA2, SCN2B, KCNJ15, LIPC, PRKD2, PHF24,
NHLH1, ERG, GALNT1, TEX14, AMBP, LY6G6D, BMP5, CAMKK2, MPIG6B, CPNE1, F11R, VRTN, GBA3, NECAB2, NAP1L3, ZEB2, CACNA1G, PARP3, AFG3L2, ELAVL3, RERE, NAT8B, RIPK1, KRT6A, NDRG3,
CDYL, LGMN, GPR162, NACA4P, CTF1, BAAT, RELN, TGFBR3, KL, ERGIC3, AGT, EPN1, GPR137, DACH1, SERPIND1, EBF2, RPRM, OLFM4, SIK2, RGL1, KIF3B, PLTP, SATB2, GRM1, MAP2K2,
PALM, PDE1A, IFIT3, KCNA5, AFP, PPP1R16B, PSD, SOX15, TTR, CADM3, SLC12A4, FBXL2, IRF2BP1, FAM193A, DUSP7, AKIRIN1
